Perturbed factor: Vax2 (DataSet_11_173)
Species: Mus musculus
Database: KnockTF
Method: differential expression after knockdown or knockout of a transcription factor or cofactor; direction is not given

Most changed genes, in the source's order (500):
Xist, Eif2s3y, Vax2, Hspa1a, Vmn1r51, Cyp26a1, Ddx3y, Opn1sw, Tmem87a, Atp6v1b1, Hspa1b, Anxa4, Smoc1, Cep250, Psapl1, Fbln2, Adipoq, Cyp2f2, Uty, Mpz, Scd3, Ppbp, Cdc27, Wfdc18, Cfd,
Aldh1a3, Galc, Fbp1, Chac1, Tlcd2, BC018473, Elf5, Cyp2b19, Oc90, Snhg11, Ptpn20, Aadac, Kdm5d, Dysf, Nrgn, Cyp2e1, Acot1, Kera, Slc15a2, Pmaip1, Cldn10, Myl1, Ppara, Pla2g7, Tnnt1,
3110070M22Rik, Calcb, Timm8a2, Slfn3, Chodl, Plin2, Ttn, Elovl3, Abcb10, Pkhd1, Cnbd2, Hoxa3, Prph2, Rgs20, Th, Tsga13, Ptgir, Sphk1, Vmn1r14, Irx1, Irx2, Casq2, AW112010, Ikbip, Itgb4,
Zfp287, Elovl5, Abcc9, Slc30a2, Mocs1, Dpt, Slc2a2, Epcip, Cga, Cd274, Eps8l1, Tnnt2, Slamf8, Cyp2c55, Figla, Fv1, Actr1a, Slc7a3, Reg2, Adm, Myh3, Fabp7, Obp1a, Dlk1, Fam110a,
Sash3, Mcf2, Mogat1, Bmpr1b, Chrna1, Scel, Actc1, Casp4, Chrnb1, Acsbg1, Irgm1, Sftpd, Cd207, Ankrd12, Drd2, Dlg4, Id1, Ryr1, Hal, Tchh, Sst, Bambi, Crym, Prr15, Lcor,
Myog, Stk35, Camk1g, Slc41a2, Scin, Cort, Ptgr3, Esrp1, Gata6, Tbx3, Mmp11, Col2a1, Fgf23, Aox3, Rasl2-9, Tnc, Mgl2, Acta1, Mos, Fbxo6, Hsd17b11, Lpar4, Prss30, Tprkb, Edn2,
Dgcr8, Bpifb5, Hoxb3, Lce1a2, Ifih1, Gng13, Ltf, Chdh, Sox7, Sh3bp2, Tenm3, Acox2, Ca5b, Eva1c, Usp22, Nhlh1, Gjd2os, Slc26a4, Cntn6, Pisd-ps3, Srrm4, Gpr65, Aldoart1, Crip3, Dpep1,
Krt84, Defb1, Cep164, Mylpf, Npy1r, Clcn6, Fmnl1, Esx1, Hebp1, Nppc, Serpine1, Ifi204, Rnf144b, Cck, Leng8, A630072M18Rik, Il12a, Cfh, Myrf, Epyc, Grb14, Calb1, Acaca, Prp2, Trh,
Irx4, Rnf128, Slc18a3, Crebzf, Foxd3, Mybph, Wif1, Fndc1, Prl3a1, Slc14a1, Slitrk1, Mylip, Suco, Uncx, Cyfip2, Fxyd7, Catsperg1, Defb9, C1ql3, Eci3, Ecel1, Prss3, Alas2, Zic3, Mettl22,
Ms4a7, Nat3, Nfe2, 1700097N02Rik, Thrb, Lrrk2, Foxa3, Tnfrsf17, Lum, Noxo1, P2ry6, Cldn11, Pdk4, Yipf7, Slc44a3, Mmp20, Ntn4, Cep290, Hgfac, Thbs2, Cfp, Tbx2, Atf7ip, Slc10a3, Dlx4,
Tspan32, Kcna6, Col14a1, Ctsw, Rab38, Alk, Gapdhs, Ces1d, Krt32, Sgcg, Calca, Rian, Psg16, Pla2g2c, Lst1, Pttg1, Pcdhb12, Prkg1, Meg3, Fmo1, Amy1, Il1r1, Gckr, Kcnn4, Kcna5,
Ucp1, Krt5, Tm4sf5, Erdr1x, T2, Dennd1b, Hes5, Rnf167, Cfi, Slc23a3, Agtr2, Acp5, Cyct, Kel, Smtn, Lrp2, Acsl5, Gad2, Snx30, Rabac1, Adra2b, Dleu2, Aqp8, Cdk18, Spic,
Scd1, Rtkn2, Egr2, Myo7b, Rpl39l, 1700001G17Rik, Ctla2b, Casp1, Hells, Cyp2j13, Grp, Ifi202b, Col9a1, Muc1, Olfml2b, Syt6, Masp2, Mcpt2, Stap1, Slc6a9, Trim6, Cmtm6, Rprm, Myl4, Insl6,
Ache, Mcm9, Otor, Foxj1, Tmem100, P2ry14, Galt, Rhbdl1, Fa2h, Vgll1, Ubxn1, Cd14, Muc20, Cd163, Gp1ba, Hilpda, Dpysl4, Srpx, Eras, Ccrl2, Steap1, Arsi, Kcne5, Syne4, Psg23,
Apbb1, She, Prcc, Cylc1, Ca11, Mansc1, Zbtb12, Slc1a1, Gja3, Pip5kl1, Pcp4, Pik3c2g, Ankrd2, Synpr, Fam13c, Esm1, Tnni1, Fabp4, Lgals7, Gdpd3, Cnpy3, Rcan2, Irgm2, Pkig, Sorcs1,
Rgs18, Gja4, Acot12, Zmynd10, Ms4a1, Tifa, Kitl, Cd27, Fbxl6, Ermap, Pla2g2d, Hspb2, D430019H16Rik, Myh7, Peg10, Sox11, Mmp7, Spag6, Cyp4f15, Mmp1b, Ldb1, Fgf21, Sncb, F3, Pou2af1,
Mog, Hinfp, Clstn2, Ccdc97, Colec12, Guca2a, Lypd3, Apcdd1, Fcgbp, Arr3, Pof1b, Epcam, Abcg8, Irx3, Cadps2, Hcrt, Mapk8ip1, Kctd14, Omd, Ms4a2, Zfp39, Ifitm10, Mpst, Cidea, Kcnk1,
Abcc3, Mrgpra1, Atp2a1, Nr0b1, Hgf, Slc39a4, Zan, Acaa1b, Fshb, Dio2, Rgs17, Tead1, Hapln1, Insm1, Tmed8, Trib2, Rrad, Bhlhe40, Lgmn, Phxr4, Itgb1bp2, Vmn1r29, Cyp2a12, Zfp704, St8sia2,
Krt1, Prmt6, Map3k7cl, Tac1, Fibin, Bcam, Shbg, Meis1, Cdh15, Unc5c, Alyref, Abca2, Areg, Gm6277, Icam4, 1700029H14Rik, Pip4k2b, Snrnp70, Or13c7c, Sprr2d, Smn1, Trat1, Zfp369, Gab3, Zfp112,
Atp8a1, Il1f10, Helz2, Clec3b, Rnf41, Mup5, Sema6d, Cnn1, Usp25, Gpr84, Ovol2, Pbld2, Arg1, Pkhd1l1, Fgg, Bcl3, Cpa3, Plcd1, E330034G19Rik, Cacng2, Ctsf, Cd5l, Pabpc1, Nr1i3, Cntn4
